Organism: Homo sapiens
Source: Enrichr library Gene Perturbations from GEO
Set type: genes differentially expressed after knockdown, knockout, mutation or overexpression of the named gene
Resource: http://www.ncbi.nlm.nih.gov/geo/

Up-regulated or higher (470):
FES, PRLH, MANBA, MUC13, TMEM158, GBP1, PDRG1, FBXL6, B3GAT3, SNORD14B, USP49, LGALS4, PCF11, LMOD3, GRIN2C, DDN, ZCCHC12, LINC00930, RIN1, SNIP1, VEZF1, DNAJC25, KLF10, SRGN, SACK1C,
ZNF394, RASL12, CARD9, FOXD4L1, NUBPL, TMEM145, KDM6A, CHRNA10, HSD17B7, APOC1, CPT1C, GP5, CXCL8, DHX38, MARCKS, BRF2, TMCO2, GAGE2E, GAGE2A, SLC25A34, RNF25, SNORA64, TOGARAM2, KMO, RELB,
MGARP, SERTAD1, CRTC2, OTP, MICAL1, SLC71A3P, TRIB1, ECM1, BEST2, STAG3, ACTG2, UPF1, HBEGF, NASP, DACT3, NACA2, FBLN5, DHDH, HAUS2, HOXC13, ARIH2OS, FAM90A1, HSPA1B, GAGE12F, CLK1,
GDF9, SLC7A9, AMPD1, GAGE12J, OR7D2, TRMT61A, YRDC, RASD1, HSPA2, CUZD1, HDC, FAM124B, ZDHHC19, ADAM20P1, RNU4-1, LGALS7, JUNB, GZF1, DHX58, HLA-DMB, TNFRSF12A, SNORD139, ICAM5, FOXD4L3, ITGB7,
FOSB, SRARP, GCNA, FEM1B, RPPH1, MYBPHL, H2BC21, LOC100134868, TCIM, GAGE12H, GPR4, LIME1, IQCN, GAGE12C, SNORA28, PLAC8L1, ZNF213, ISG20, USP36, NXF1, LTBP2, EMC9, ZDHHC8, CARMIL2, RNY4,
SLC5A11, KCNH3, FBRS, RND3, CLDN15, GRAMD2A, ITCH-IT1, PCDHB5, DDX51, LOC100288893, RECQL4, GCGR, NOCT, PYGM, HOXC8, IL17F, INPP5E, SLC25A2, ZNF721, ZNF786, IFFO1, IER2, GPT, ZFP36, MAGT1,
CAMK2N1, LOC338620, HKDC1, PLD6, TRPC1, AKAP8, PRPH, MCOLN1, CCL20, SSTR2, WFIKKN1, PUS3, SLC20A1, ACTA1, FAM209A, ULBP2, VTRNA1-1, ARL9, SLC2A5, MSX1, POP1, PHLDA3, CD14, TMEM191A, CLDN11,
PNLDC1, CSTA, PPM1D, OASL, APOD, IFFO2, SNHG17, NPIPB5, NAT8B, NUPR1, ATP2B1-AS1, GAGE12I, EIF2S2, FLNA, CSRNP1, REM2, ZNF773, TAT, SNORD83B, USP7, SIX4, FSTL3, TEX29, GPX4, STK11,
ZNF860, AURKAP1, IFITM1, IER5, EFNA1, CPN2, NME5, CCL22, FOSL1, BRD8, RMND5A, ITGAM, IFI27, AEN, GDF15, APOE, CHD5, RFPL3S, OVGP1, GAGE12B, RNY5, ZNF202, IRS2, NCOA7, SUPV3L1,
TIMM44, IFITM3, TNFAIP3, TUBB8, NCAM2, LOC613037, SCG5, COL3A1, IRF9, SCAF4, TUT1, NFKBIE, TCHHL1, IQCC, ILF3-DT, NADK, THBS1, PRR35, PNPLA7, IRAK2, FOXD4, ZNF419, GAGE4, PHLDA1, H3C10,
INAVA, IFI6, FGF8, PER1, SUPT5H, TUBB2A, FAM209B, CEL, LAT2, H4C2, LGALS7B, ZNF513, WNK4, CD83, TMEM106A, PLA2G4C, RND1, SLC67A1-AS, IFIT2, PIM2, ZNF263, GPBAR1, CCN1, SNORD10, ICAM4,
FLJ42627, GLS, PHKG2, MAMDC4, DAPK3, CELP, HSPA6, GARIN4, GAGE5, KRT81, GUCA1B, GNRH1, GPR84, BCAR4, NKX3-1, CCDC81, BATF, H1-10, RNF151, RNF31, AOC4P, OLFML3, SNHG15, H3C11, CYP1A1,
VTRNA1-2, EPHA2, EGR1, ICAM1, ARL14, TMEM88, UCN, NPW, CD68, FERMT3, ZNF614, RSRC2, PPIAL4G, TRIM31, EOMES, SAP18, KLHL3, IFNB1, H3-3B, H3C7, TMPRSS2, LSMEM1, P2RY11, ZNF143, ELOVL3,
ZC3H12A, GADD45A, TEX56P, AVIL, ZBP1, RNF19B, ALDOC, STAT5A, LSG1, TNF, RN7SK, RNA5S9, IGFL3, ENO3, OVOL1, WDR74, CCL5, CDK5R1, REEP2, GUSBP5, C1orf162, DHRS2, SNORD11, ARL16, STX19,
SIK1, SNORD4A, CCDC124, DUSP1, ETS2, MIR21, PHLDA2, CPT1B, LCN2, CCL2, RGS2, GUCA2A, ZNFX1, CCDC74A, GRM2, ITLN2, HCLS1, EPO, ERRFI1, VPS18, HAMP, PLK2, KMT2B, TXNIP, AGAP6,
HSD11B1L, NUAK2, SLC30A1, KLF6, RNU6ATAC, TMOD4, ZNF337, NCBP2AS2, RNF166, LTA, CHD2, NACAD, H2BC8, ZNF317, GAGE2B, FOS, SESN1, BEX2, RNA18S5, GIMAP8, SERPINC1, GAGE12G, PSPN, CIART, H2AC8,
CLK4, CUL9, CCDC106, EPAS1, VWCE, SNAPC4, SESN2, BAIAP2L2, FRZB, EID3, EDN1, BRICD5, AKAP8L, CCN2, CDKN1A, CLDN1, SPATA2, C2orf78, SOX8, SLC6A3, GADD45B, GAGE12E, PIM1, TMEM39B, HLA-DMA,
DUSP19, CCNL1, SACK1E, ZNF223, ITGA10, HELZ2, SAG, ZNF615, LYL1, C16orf86, RASIP1, JAG1, PRAG1, LINC00997, GAGE6, CAVIN1, EGR2, WDR62, ADM5, LOC100128288, PPP1R15A, CFAP141, TMED6, SNX31, CLASRP,
PPP1R27, SV2A, ALDH1A3, CHERP, CABP5, CYP1B1, NPC1L1, JAML, DOCK8-AS1, ASGR1, ZNF574, ZNF34, CFAP251, HACD4, IFIT1, ZNF296, H2AC17, PRPF3, BPIFB1, ISG15

Down-regulated or lower (130):
ACP6 MRPS28 CAP2 OIP5 GRAMD1A YY1 UBE2E2 ZMIZ1 SOX2 KIFAP3 DLGAP5 SEMA3C POLR2J2 CA2 PLA2G10 ESR1 PIR DEPTOR SYTL4 RHOBTB3 SPANXD PPM1E UGT1A6 TRAM2 COMMD10
INPP4B SPANXC TARP UBL3 HEY2 GPER1 RNASEH2B LYN SPANXA2 YEATS4 CMSS1 SNX24 CHPT1 BCO1 COL4A5 LMBR1 CHST15 ATP5F1C DCBLD2 CCDC28A SGCE ZNF277 NRCAM HS1BP3 KIF4A
SCD SULF2 CWC27 AP3B1 COBL ITGB3BP TTF2 OVOL2 SUSD3 NSMCE4A COBLL1 KYNU UQCRC2 SESTD1 BBX OSBPL10 WASHC3 BMP7 TENM3 HIF1A ABCC2 PGAM1 ACKR3 TRIM2 GNAQ
PKIA RAD51AP1 FDFT1 ME1 BCL2L1 ZNF185 TH AK6 SMYD4 ELAPOR1 KATNIP SPTSSB KCNK1 BIK GNG12 GRAMD4 DEPDC1B CDKN3 NDC80 KITLG ZNF362 SPANXA1 DLG5 PRR15L SH3D19
RAB26 WDR70 EVL ZHX2 RASGRP1 NSMCE2 TSPAN13 SLC37A4 ACP1 GPSM2 MGST2 SLC2A10 GLCE ASCL1 SPINK13 RAB31 LYPD1 SLITRK6 ASB9 SLC16A3 CREB3L2 ATP1A1-AS1 SLC16A2 NECAB1 FANCI
UBA3 RDX ANKRD50 ITPRID2 FADS1

Set: MTDH KD human GSE59055 sample 2954
Study: GSE59055
